Organism: Homo sapiens
Source: Enrichr library RNAseq Automatic GEO Signatures Human
Set type: genes differentially expressed between conditions of a GEO RNA-seq study

Up-regulated or higher (250):
UBN1, CFH, RP11-474G23.1, CYP1B1, TNFRSF6B, KANK3, CDH23, PRKCE, SORBS2, IL17RA, PACS1, MPZL2, CDC42BPB, IFITM3, ADGRG6, EXOSC3P1, SEMA6B, RP11-514P8.6, SLC6A4, PLEKHA6, TRIOBP, CPNE5, TNRC6C, ST8SIA6, PRSS23,
FAM20A, ZNF154, SEC31B, LIPG, GUSBP5, VSTM4, CORO2A, SNX8, TNFRSF1B, C1QTNF6, RUNX1T1, LRRC32, RFTN1, CRISPLD1, SMG6, PLAT, PRKY, FGF18, TBC1D2, H2BC4, FLNA, LHX6, PLAC9, NOTCH4, AGAP9,
NDRG4, IFIT3, TM6SF1, TGM2, MMP16, PTPN5, FBLN2, TNIP3, BMS1P2, HCLS1, FAM171A1, TCIM, NBPF3, USP32P1, TMSB4Y, COL4A2, WASH5P, CPE, PTGIS, TPO, ABC7-42404400C24.1, SYT15, SLC2A6, PLPP3, TCN2,
SULF1, ADAM19, CHST11, ANGPTL4, TMEM178A, MYCN, PLA1A, VWF, PLXNB3, TMC4, C3orf80, MAP4, AC008074.1, ITGB3, CYBC1, CDYL2, ARHGAP4, LRCH2, FBN1, GATA6, CERK, TBC1D1, PIP5K1C, TMEM38A, ARFGEF3,
OLFML3, HYAL2, RPS16P9, SPECC1, PCDHB4, ISLR2, RSPO3, DBN1, AC108938.5, IDUA, SLC16A4, VCAM1, MTHFD1L, LIMS2, AC098614.2, COL4A1, ZNF671, MAMLD1, CFHR3, TMTC1, IPCEF1, RP11-835E18.4, TMEM88, CALD1, RP11-290H9.2,
ASRGL1, MASP1, GYPE, DEPP1, TAGLN, RAMP3, FGF2, HMCN2, CNDP2, LYPD6, AMOTL2, COL8A1, PTGS2, ALDH1A2, SERPINB1, GJC2, MRAS, C1S, WARS1, VCAN, STEAP1B, GABRP, CCL8, GALE, SH3RF3,
SERPINE2, GTF2H2B, G0S2, APLN, PTPRR, GJA4, CXCL12, POLRMTP1, FCHSD2, ZNF814, PRDM16, PLCG2, ALPK3, PIK3R3, NUDT18, FAM43A, KIF19, STMN3, ELN, IRF1, ZNF423, CHLSN, APOL2, GJA5, CMKLR1,
MLPH, PLCL1, MID1, CAVIN3, PARM1, ACER2, FN1, ALKBH6, RUSC2, TP53I3, SEPTIN6, NICN1, ASS1, MTERF2, HERC2P2, BHLHE40, JCAD, TNS1, KCNJ12, GRB14, SEMA3G, RP11-266L9.4, KCNK15, CH17-431G21.1, NPR2,
TMC7, ST6GALNAC1, YPEL2, RP11-529K1.3, C7, NTF3, HERC2P3, CCRL2, SPATA20, AFAP1, SULF2, MS4A6A, OAF, NEURL3, ACKR3, MCAM, YARS1, CFB, OASL, ASMTL, NNMT, GIMAP1-GIMAP5, RAB3C, SLC5A9, AC107982.4,
C1R, VWCE, FAM124B, PGM5, FLNB, TMOD1, AC127070.1, FBLN5, HAPLN3, CSRP1, PRICKLE1, TOR4A, ZSCAN4, TNK2, GPAT2, ATG4A, MSRB3, PMM2, ROM1, KRT7, PCSK5, CAVIN1, RP11-159J3.1, PLCXD3, BMX

Down-regulated or lower (250):
AADACL2, ABTB3, AC007325.2, ADGRF4, AMPD3, ANKRD33B, ANKRD35, ANLN, ANO1, ANTXR1, ANXA8, ANXA8L1, APCDD1, APOE, AQP3, ARHGEF10L, ARHGEF4, AXIN2, BCL11A, BCL11B, BCL2, BNIPL, CA12, CAMSAP3, CAPNS2,
CASP14, CBLC, CCL27, CD1A, CD207, CD44, CDC42BPG, CDC50B, CDCA7, CDCP1, CDH1, CDH3, CDHR1, CDS1, CEBPA, CERS3, CHL1, CHP2, CIMAP1C, CKB, CKMT1A, CLCA2, CLDN1, CLEC2A, CLIP4,
COBL, COL16A1, COL6A2, COL7A1, CPVL, CXADR, CXCL14, DAPL1, DCT, DDR1, DLX3, DLX5, DMKN, DSC1, DSC3, DSE, DSG1, DSG3, DSP, DUOXA1, EDARADD, EDIL3, EHF, ENPP2, EPHB3,
EPHB6, EPS8L2, ERBB3, ESRP1, ESRP2, EVPL, EXPH5, F2RL1, FAT2, FCER1A, FGFBP1, FGFR2, FGFR3, FHIP1A, FMO1, FRG2HP, FXYD3, FZD10, GATM, GDPD2, GJB3, GJB5, GJB6, GNA15, GPNMB,
GPR87, GPSM2, HAS1, HCAR2, HCAR3, HIVEP3, HMGCS2, HOXC10, HPGD, HR, IGSF3, IGSF9, IL18, IL1RN, IL20, IL20RA, IL20RB, IMPA2, IRF6, IRX2, IRX3, IRX4, JUP, KBTBD12, KCNK1,
KDF1, KLC3, KLF5, KLK10, KLK11, KREMEN2, KRT1, KRT10, KRT14, KRT15, KRT31, KRT5, KRT80, KRTDAP, LAD1, LARGE2, LGALS7, LGALS7B, LGI3, LRP4, LSP1, LY6D, LY6G6C, LYPD3, MAL2,
MAPK13, MBP, MFSD2A, MOXD1, MPP7, MSX2, MUC15, MYH14, NCS1, NECTIN4, NEO1, NIPAL4, NMU, NOTCH2, NOTCH3, NRG1, NSG1, NUDT11, OLFM2, P2RY1, PARD6G, PERP, PHGDH, PKIA, PKP1,
PKP3, PLA2G4F, PLCH2, PLEK2, PLEKHG3, POU2F3, PPP1R14C, PRLR, PRSS8, PSAT1, PTK6, PTPN13, PTPN3, RAB25, RAPGEFL1, RGS1, RHOV, RIPK4, RND3, RYR1, RYR2, S100A14, S100A2, S1PR5, SDC1,
SDC4, SEMA3C, SEPTIN5, SERPINB2, SERPINB5, SERPINB7, SFN, SH3RF2, SLC1A3, SLC22A15, SLC22A17, SLC2A1, SLC39A2, SLC6A9, SLITRK6, SMOC2, SOSTDC1, SPINT1, SPINT2, SPTBN2, STK26, SYT8, TENT5B, TFAP2A, TFAP2C,
TFCP2L1, TGFBI, TINCR, TLCD3A, TMEM154, TNFRSF18, TNFRSF19, TNNI2, TNNT1, TNS4, TP63, TRIM29, TRNP1, TYRP1, UGT1A6, VANGL2, VAV3, VSNL1, WEE1, WFDC5, WNK2, WNT16, WNT3, WNT4, ZNF750

Gene set: Dermal Endothelial Type Diabetic GSE92724 1
Study: GSE92724
